# GAPDH KD human GSE15723 sample 2242

Organism: Homo sapiens
Source: Enrichr library Gene Perturbations from GEO
Set type: genes differentially expressed after knockdown, knockout, mutation or overexpression of the named gene
Resource: http://www.ncbi.nlm.nih.gov/geo/

Up-regulated or higher (300):
ACAT1, H2AC18, WBP2, SOD1, CLPTM1, RPL12, PIR, PSMA6, RPL10A, MYLIP, NDUFA11, GABARAPL1, NDUFB3, UCHL1, ECH1, COX5B, NDUFA1, DRAP1, RSL24D1, MORF4L1, SDHB, ZNHIT3, COX7C, NOSIP, EMC4,
COX7B, RPS17, ATP5MG, ZNF428, RPS4X, ATP5MC2, KRTCAP2, GNPDA1, SUPT5H, LAMTOR4, EIF4A2, BCYRN1, ZFAND2A, ENY2, CSTB, SNRPF, SPCS1, ATP5ME, TERF2IP, TFRC, INA, ANKRD1, ATP5MF, PSME2, COX8A,
ARHGDIA, AHCY, MRFAP1, COXFA4, TPRG1L, GNS, FTL, PRDX5, RNASEK, FAU, TMEM147, GCLM, NDUFB10, PPP1R15A, NDUFB2, RNF181, ATP5MJ, PSMA5, ATP6V0B, TMEM258, SNRPG, NPC2, ELOB, LSM7, PPIB,
MSN, ELOC, NDUFB8, RPA3, TMEM14C, RABGGTB, DPY30, RBM42, ZNF622, SLC25A6, COX5A, SNORD16, ATP6V0E1, NFKBIA, MRPL33, DDT, TOMM7, NDUFB9, SERF2, RPL4, CUTA, TNFRSF12A, EIF3F, PRDX1, RAB7A,
PSMB4, POLR2F, PTRH2, UQCRH, LSM3, NDUFA3, PSMB7, RAB5IF, MRPL41, UQCRFS1, RBIS, CCND1, RPL13A, PHPT1, NDUFB7, RPS10, GAGE12J, CHMP1B, CLTA, RPS18, TBCA, KLF2, PFDN5, SLC25A5, EIF4B,
SMIM26, PSMB1, RPL35A, EMC3, B2M, AP2S1, OAZ1, EMP3, RNA28S5, SERTAD1, ALKBH7, GLA, HSPB1, PARK7, ZNF581, DBI, BLOC1S1, RNF7, SEC61G, ZFAND5, ZNHIT1, PEA15, RPLP2, RPL36AL, COX7A2,
NUDT14, NDUFA8, MDH1, POLR2I, SNORD15B, PSMB6, POLR1D, RPL27A, BOLA2B, RPS21, MYDGF, ATP5PO, GSTO1, EID2, HMOX1, CENPN, TBCB, RHBDD2, SNORD4A, EIF1B, TECR, MRPS24, COX6C, TMA7, RPL27,
DYNLRB1, UBL5, POLE4, TXNDC17, NDUFB11, MMADHC, NDUFA12, TKT, RRAGD, PSMB3, ATP5PD, COMMD6, ATP5PF, RPL19, EIF1, RPL17, RPL14, MAGOH, NOL7, BRI3, POLR2G, NFE2L2, BCAP31, UQCRHL, DDAH1,
TXN, C12orf57, TIMP1, ATOX1, PRICKLE4, ATP6V1D, H2AJ, TMCO1, NQO1, RPL23, FTH1, GABARAPL2, COX7B2, TSR2, NEDD8, LGALS1, SNRPD2, TIMMDC1, SSR4, WDR83OS, HIGD2A, EIF3K, SRXN1, PSMB2, COX6A1,
SQSTM1, COX17, H1-2, RPP21, RPLP1, UTP3, GNG11, MGST3, RPL39, DUSP5, PFN1, SLC35F2, TRAPPC2L, CD63, RPS9, ATP5F1E, NOP10, S100A10, AHSA1, EIF3I, GSTP1, NAA38, MRPL50, M6PR, EIF3H,
ROMO1, ZBED8L, TRMT112, GTF2A2, ANXA5, RPL26, SEC11C, MRPL48, POMP, HEXB, RSRP1, SEM1, RPS3, BUD23, EIF3L, ATP6V1G1, ATP6V1E1, ERH, NDUFAB1, NT5C2, UQCRB, NDUFS6, CAMLG, CAP1, RPS13,
NDUFA2, IFNGR2, UQCRQ, MYL6, SNHG5, H2BC12, CETN2, SEC11A, PELO, TXNRD1, NDUFS5, SLC2A3, NOP53, COQ10B, BUD31, DAD1, LINC00938, TMEM14B, COX6B1, TCEAL9, NUDT1, COX7A2L, ATP6AP1, BRD2, RPL13AP3

Down-regulated or lower (300):
AARS1, ACADVL, ACTB, ACTG1, ACTL6A, ACTN1, ACTR1A, ACTR2, ADCY3, ADD1, ADM, AHR, ALKBH5, ANGPTL4, AP1M1, ARL6IP1, ARL6IP6, ASPM, ATP5F1A, ATP5F1B, ATP6V0E2, ATP6V1A, ATXN2, AURKA, AXL,
BCKDK, BET1L, BNIP3, BOP1, BRAT1, BTBD2, BUB3, CALM2, CAP2, CAPN1, CAVIN1, CCDC9B, CCNA2, CCNB1, CCNB2, CCNI, CCT2, CCT7, CD44, CD81, CDC20, CDC37, CDCA7, CDK1, CDK2AP1,
CENPA, CENPB, CENPF, CFL1, CKAP2L, CKS2, CLDN1, CNDP2, CNN3, COXFA4L3, CSE1L, CTXN1, CYB5B, CYC1, DAP, DARS1, DBNL, DCBLD2, DDX1, DDX5, DEK, DENR, DERA, DHX15, DNAJA3,
DNAJC28, DNAJC9, DNMT1, DPYSL3, DYNC1H1, EBNA1BP2, EEF2, EFHD2, EIF3A, EIF3E, EIF4A1, EIF4G2, EML3, EMP1, ENO1, EPHA2, EPN1, EPRS1, ERRFI1, EVL, EXOSC3, EXOSC8, FAAP100, FAM120A, FAM216A,
FASN, FBXO27, FKBP4, FLNC, FLOT2, FOXD1, FSCN1, G3BP1, GALK1, GAPDH, GLDC, GPI, GTPBP6, H2AZ1, H4C3, HACL1, HCFC1, HDDC2, HEATR1, HGS, HMMR, HNRNPAB, HNRNPD, HNRNPH1, HSP90AA1,
HSP90AB1, HSPA8, HSPA9, IL18, ILF2, IMPDH2, JMJD8, JUND, KAT2A, KPNA2, KPNB1, LAMA5, LASP1, LDHA, LDHB, MAGED1, MANF, MAP4K2, MAPKAPK3, MAT2A, MCM7, MCUB, MEPCE, MMS19, MORF4L2,
MT2A, MYC, MYH10, MYH9, NAP1L4, NARS1, NCAPG, NCLN, NETO2, NFKB1, NIBAN2, NIF3L1, NME4, NOL11, NOL12, NOP56, NT5E, NUCB1, NUCKS1, NUP107, NUP62, NUSAP1, ODC1, P3H3, PACSIN2,
PAF1, PAPOLA, PAQR4, PARP1, PBX3, PFKFB4, PGK1, PHB1, PHLDA1, PIAS3, PLAU, PLIN3, PLOD1, PNPO, POLA2, POLD2, POLE, POLE3, POLR2A, PPA1, PPP1CC, PPP1R14B, PRDX3, PRKDC, PRKRA,
PRPSAP1, PSMC1, PSMC3, PSMC5, PTBP1, PTMA, PUF60, QARS, RANBP1, RANGAP1, RARS1, RBM14, RBMX, RCC2, RFWD3, RPIA, RPL11, RPL30, RPL6, RPS14, RPS23, RPS24, RPS25, RPS28, RPS6,
RPS8, SCAP, SCARB1, SEPTIN9, SF3A3, SF3B2, SGSM2, SINHCAF, SLC25A10, SLC37A4, SLC38A1, SLC38A2, SLC75A1, SLC7A1, SLC7A5, SNRPB, SPDL1, SRSF1, SRSF2, SRSF6, SSR1, STMN3, STRA13, SUMO2, SUMO3,
TCF25, TCP1, TEX261, TGFBI, THEM6, TIMCC, TM4SF1, TMEM106C, TMEM158, TMEM181, TMEM230, TMSB10, TOMM40, TPD52L2, TPI1, TPM1, TPX2, TRA2B, TRABD, TRIP13, TSPAN17, TTF2, TUBA1A, TUBA1C, TUBB,
TUBB2B, TUBB3, TUBB4B, TUBB6, TYMS, UAP1, UBB, UBC, UHRF1, URI1, VCL, VDAC2, VEZF1, VIM, VMA21, WDR18, WDR54, WSB2, XRCC5, YARS1, YBX3, YWHAQ, YWHAZ, ZDHHC16, ZDHHC8

Study: GSE15723
